# Necrostatin-1

Organism: Homo sapiens
Source: Enrichr library LINCS L1000 Chem Pert Consensus Sigs
Set type: genes differentially expressed after treatment with a drug or compound
Resource: https://maayanlab.cloud/sigcom-lincs/#/Download

Up-regulated or higher (245):
ADGRG2, ADIRF, AGTR1, ALDH1A2, ALDH3A1, ANPEP, ANXA1, ANXA4, APOLD1, AREG, ARHGAP29, ARID1A, ASNS, ASPH, ASPM, ATF3, ATXN10, AURKA, AURKB, AZGP1, BAMBI, BIRC5, BTBD3, CADM1, CBX5,
CCL2, CCNA2, CCNB1, CCNB2, CD99, CDC20, CDC25B, CDC45, CDC7, CDK1, CDK2, CDKN2C, CDKN3, CEMIP2, CENPU, CEP55, CHAC1, CHMP6, CHN1, CHRDL1, CITED2, CKS1B, CKS2, CLEC11A, CNOT4,
COL1A2, COLEC12, COMT, CPA3, CRIP2, CST1, CXCL8, CYP1B1, CYP4B1, CYTL1, DBI, DCK, DDIT4, DDX3Y, DEPDC1, DHRS2, DKK1, DLC1, DLGAP5, DLK1, DLX5, DNMT1, DPY19L1, DTYMK, DUSP1,
DUSP4, ECT2, EIF1AY, ELN, EMC9, EMP1, EMP2, ENG, EPHX1, EPS8, EREG, EZH2, F13A1, FABP4, FOSB, FOXF2, FOXM1, FRZB, GINS1, GMPS, GNG11, GPR37, GTSE1, GULP1, HBB,
HBD, HES1, HJURP, HMGB2, HMMR, HOPX, ID1, ID2, IFI35, IGFBP4, IL1B, IL1R1, IL1RN, ITGAE, ITM2A, KDM5D, KEAP1, KIF18B, KIF4A, KRT13, KRT15, KRT18, KRT19, KRT7, LMNA,
LMNB1, LMO2, LRP8, LRRC17, LSM2, LTF, LYPD1, LYZ, MAD2L1, MALL, MARCKSL1, MCM5, MCUB, MDK, MGP, MID1IP1, MMP1, MOK, MT1M, MTCL1, MYOF, NAV3, NEIL3, NEK2, NEMP1,
NET1, NETO2, NFATC4, NOTCH3, NQO1, NR0B1, NRN1, NUSAP1, OIP5, OLFML3, PARP2, PCNA, PDGFC, PELO, PENK, PERP, PHLDA1, PID1, PIR, PLA2G4A, PLK1, POLE2, POLR2A, PON2, PPA2,
PPARG, PPDPF, PRAME, PTGS2, PTTG1, PVALB, RACGAP1, RAD54B, RBP1, RFC4, RGCC, RHOB, RNASE1, RPS4Y1, RRM2, S100A11, S100A8, S100A9, S100P, SCAND1, SDC1, SERPINB2, SF3B4, SH3BP4, SLC16A4,
SLC38A2, SLC7A11, SMARCB1, SMC4, SPC25, SPDL1, SPON2, SPTAN1, STEAP1, STK32B, STX4, SUV39H1, TACC3, TACSTD2, TBL1XR1, TFAP2C, TFPI, TFRC, TGFBI, TGIF1, TIPARP, TM4SF1, TOP2A, TP53I3, TPBG,
TPD52L1, TPSAB1, TPSB2, TPX2, TSPAN5, TSPAN8, TUBB3, TUBG1, TYMS, UBE2C, UBE2E3, UBE2S, UCP2, YWHAE, ZBTB20, ZFP36L1, ZNF580, ZNF586, ZSCAN31, ZWINT

Down-regulated or lower (246):
ABAT, ABCA1, ABCG1, ACKR3, ACSL3, ADAMDEC1, ADAMTS5, ADCY1, ADCY9, AGTPBP1, AK4, AKAP8L, ALDOA, ALDOC, AMPD3, AMPH, AOX1, APBB2, ARL6IP5, ARMCX1, ARMCX2, ARPP19, ASAH1, ATP6V1B2, ATP6V1G1,
BCAT1, BHLHE40, BHLHE41, BNIP3, BNIP3L, CALD1, CAMLG, CASP10, CCND2, CD9, CDK18, CDKN1A, CDV3, CFB, CGA, CHGB, CHI3L1, CKB, CLCA1, COG7, COL4A5, COL4A6, COL9A2, COX4I1, CPE,
CSGALNACT1, CTSS, CXCL10, CXCL13, CXCL14, CYFIP2, CYLD, DENND5A, DIPK1A, DLD, DNAJB6, DNAJB9, DNM1L, DRAM1, DTX4, ECPAS, EEF2, EIF2S3, EIF5A, ENC1, ENO2, ENPP2, ENTPD4, EOGT, EPS8L2,
ETHE1, EXT1, FABP1, FAM171A1, FBP1, FHL1, FNBP1, FOXN3, FSD1, FXYD6, FZD5, GAL, GCH1, GJA1, GNPTAB, GOLGA4, HDAC9, HIVEP1, HMGCS1, HMOX1, HPRT1, HSP90AA1, HSP90B1, HSPA6, IFI27,
IFIT3, IFITM1, IFITM2, IFITM3, IKZF1, IL18, IL2RB, IL2RG, IL32, IL6ST, INPP5F, INSR, IRF8, IRS2, ISG15, JMJD6, KCTD12, L1TD1, LAMC2, LAP3, LAPTM5, LGALS4, LILRA2, LITAF, LPIN1,
LRRC59, LSS, LTA4H, LTB, MAP4K4, MATN2, MICAL1, MICB, MPHOSPH8, MXI1, MXRA7, MYH10, NBEA, NCF2, NDRG1, NELL2, NFASC, NKG7, NKX3-1, NOP53, NPC1, NPIPA1, NRBF2, OAT, OGA,
OLFM4, OPTN, PALLD, PBX3, PCK1, PDCD4, PDE4B, PDGFA, PDLIM3, PDZD2, PEBP1, PFKFB3, PGGHG, PGM3, PI3, PIEZO1, PIEZO2, PIK3CD, PIK3R1, PIM1, PJA2, PLA2G2A, PLAT, PLOD2, PNMA2,
PNMA8A, POSTN, PPA1, PRMT1, PROM1, PRUNE2, PSAP, PTGER4, PTPN1, PTPRE, RARRES1, RETREG1, RGS10, RGS2, RGS4, RIMS3, RIOK3, RRAS2, RRS1, RSL1D1, SACS, SAMD4A, SAP18, SARAF, SAT1,
SCG2, SCG5, SCPEP1, SCUBE2, SERINC5, SESN1, SH3BP5, SLC26A3, SLC2A5, SLC39A14, SLC39A6, SNAP25, SOD1, SOD2, SORBS1, SPAG9, SPARC, SPINK2, STK38L, SUB1, SULT1C2, SYT1, TFF1, THEMIS2, TIGAR,
TKT, TNFRSF10B, TNIP1, TNS1, TOMM20, TOX3, TPD52, TPM2, TPP1, TRAF5, TSPAN3, TUFT1, TXNIP, UAP1L1, UFM1, UGCG, USP32, VNN1, WASL, XPO7, ZNF91
